Set: GSE142210 3 V 6 PANOBINOSTAT HUMAN
Species: Homo sapiens
Database: Enrichr library RummaGEO DrugPerturbations 2025
Study: GSE142210
Set type: genes differentially expressed after treatment with a drug or compound
Resource: https://rummageo.com/

Up-regulated or higher (1646):
A4GALT, ABAT, ABCA3, ABCA5, ABCG1, ABHD12, ABHD17B, ABHD3, ABHD6, ABLIM1, ABLIM2, ABTB2, ABTB3, ACAA1, ACAD8, ACBD3, ACCSL, ACER2, ACHE, ACO1, ACOT7, ACOT8, ACSF2, ACSL3, ACSL4,
ACSM3, ACTG1, ACTG2, ACYP1, ADAM15, ADAM22, ADAM23, ADAMTS16, ADGRB3, ADGRE1, ADGRG1, ADGRG5, ADIPOR1, ADRA1B, ADRB2, AFTPH, AGA, AGFG1, AGFG2, AGPAT4, AGTPBP1, AHCYL1, AHCYL2, AIF1L, AIG1,
AKAIN1, AKAP12, AKAP14, AKR1B1, AKR7A2, AKT3, ALAD, ALAS1, ALCAM, ALDH4A1, ALDH6A1, ALG2, ALKBH1, ALS2, AMBN, AMN1, ANG, ANGEL1, ANGPTL4, ANKH, ANKRD13A, ANKRD42, ANO10, AP1AR, AP1S2,
AP2S1, AP4E1, APEH, APLF, APLP2, APMAP, APOBEC4, APP, AQP11, AQP3, ARC, ARFGEF3, ARG2, ARHGAP20, ARHGAP26, ARHGAP29, ARHGEF16, ARID5A, ARL13B, ARL14EPL, ARL4A, ARL4C, ARL4D, ARL5B, ARL6,
ARMH4, ARRB2, ARRDC4, ASAH1, ASMTL, ASPHD2, ASRGL1, ATCAY, ATF3, ATF6, ATG101, ATOX1, ATP10D, ATP11B, ATP13A3, ATP1A3, ATP1B1, ATP1B3, ATP2B1, ATP2C1, ATP6AP2, ATP6V0A1, ATP6V0B, ATP6V0D1, ATP6V0E2,
ATP6V1B2, ATP6V1D, ATP6V1E1, ATP6V1F, ATP7B, ATP8A1, ATP8B1, AZIN2, B3GAT3, B3GNT2, B4GALT3, BACE2, BAG4, BAIAP2, BAIAP3, BBOF1, BBS7, BBS9, BCAS4, BCHE, BCKDHB, BCL2A1, BCL2L11, BCL6, BCO2,
BEX2, BIK, BIRC3, BLCAP, BLVRA, BMAL1, BMAL2, BMERB1, BMP2, BMP4, BMP6, BPGM, BPHL, BRINP2, BSCL2, BSDC1, BSG, BTAF1, BTG2, BTN2A2, BTRC, BUD23, C11orf71, C12orf60, C12orf75,
C18orf32, C19orf81, C1GALT1, C1orf226, C1orf52, C2CD2L, C7orf57, CA2, CA8, CACNB4, CADM3, CADM4, CALB2, CALCOCO1, CALU, CALY, CAMK2G, CAMK4, CAMSAP3, CAP1, CAPN6, CARMIL2, CARMIL3, CASP9, CBR1,
CBR4, CCDC126, CCDC157, CCDC160, CCDC25, CCDC28A, CCDC3, CCDC42, CCDC47, CCDC71L, CCDC87, CCL20, CCL5, CCM2L, CCN2, CCND3, CCNH, CCNYL1, CCPG1, CCS, CCSER2, CD200R1, CD24, CD46, CD70,
CD81, CD82, CD9, CDC20B, CDC34, CDC37, CDC42EP3, CDC50A, CDH2, CDH23, CDH24, CDIPT, CDK5R2, CDKN2B, CDKN2D, CDPF1, CDS2, CEBPB, CEMIP2, CEND1, CFAP119, CFAP52, CFAP61, CFAP73, CFAP99,
CFB, CFH, CGN, CHAC1, CHCHD7, CHEK2, CHID1, CHML, CHMP1B, CHMP7, CHRFAM7A, CHRM4, CHST1, CHST11, CHST2, CHST7, CHSY3, CIAO2B, CIB1, CITED2, CKB, CKMT1B, CLASP1, CLBA1, CLCN3,
CLCN4, CLCN5, CLDN12, CLIC4, CLIC6, CLN5, CLPTM1, CLTB, CLTCL1, CLU, CNIH3, CNKSR3, CNNM4, COL4A4, COL5A3, COPE, CORO1A, COTL1, COX17, COX6A1, COX6C, CPA4, CPE, CPEB3, CPEB4,
CPM, CPOX, CPQ, CPVL, CREB3L3, CREB3L4, CREBRF, CREG1, CRIM1, CRIP2, CRISPLD2, CRLF1, CRY1, CRYL1, CSGALNACT2, CSRNP1, CSRP1, CSRP2, CST1, CTBS, CTNNBIP1, CTNS, CTSB, CTSF, CTSH,
CTSL, CTSV, CTTNBP2NL, CXADR, CXCL14, CXCL3, CXCR4, CYB5R1, CYCS, CYFIP2, CYLD, CYP1A1, CYP2J2, CYP2R1, CYP2U1, CYP39A1, CYP4F11, CYP4F22, CYSTM1, CYTH3, CYTL1, DAAM1, DACT3, DAD1, DAGLB,
DAPK2, DBT, DCAF10, DCBLD1, DDAH1, DDAH2, DDHD1, DENND3, DENND4A, DEPTOR, DHDDS, DHRS13, DHRS2, DHRS7, DHRS7B, DIRAS3, DISP1, DISP2, DKK1, DKK3, DLC1, DLGAP3, DMD, DMKN, DMRTA1,
DMXL1, DNAAF11, DNAAF3, DNAH11, DNAJB11, DNAJC1, DNAJC10, DNAJC12, DNAJC16, DNAJC3, DNAJC6, DNASE1L1, DNER, DNM3, DOCK4, DOK7, DOP1A, DPAGT1, DPCD, DPF3, DRAP1, DRC10, DRC12, DUSP10, DUSP12,
DUSP14, DUSP5, DUSP6, DYRK3, E2F6, EDA, EDEM2, EDEM3, EDN1, EEF1AKMT4, EEF2, EEIG2, EFCAB6, EFEMP1, EFHC1, EFL1, EFNA3, EFNB2, EGFL7, EGR1, EHD1, EHD4, EID3, EIF1AD, EIF4A3,
EIF4E3, ELAPOR2, ELOF1, ELOVL3, ELOVL4, EMC3, EML2, EMP1, ENC1, ENDOD1, ENO2, ENOX1, ENPP2, ENPP4, ENPP5, ENTPD6, ENTPD7, EPAS1, EPB41L4B, EPG5, EPHA2, EPHB1, EPHB3, EPHB6, EPS8L2,
ERBB3, ERC2, ERI1, ERICH2, ERMP1, ERN1, ERO1B, ERP44, ERRFI1, ESYT2, ETFDH, ETHE1, ETS2, ETV1, ETV3, ETV4, ETV5, EVI5, EXOC8, EXT1, EXT2, EYA2, EZR, F11R, F2RL1,
F3, FABP4, FAM107B, FAM120AOS, FAM131B, FAM167A, FAM171B, FAM174A, FAM219A, FAM229B, FAM234B, FAM3C, FAM53C, FAM89B, FAM91A1, FANK1, FBLN5, FBXL15, FBXL2, FBXO15, FBXO25, FBXO32, FBXO33, FBXO34, FBXO40,
FBXO45, FBXO48, FCHO1, FCMR, FERMT2, FGF13, FGF9, FGFBP3, FGFR1OP2, FGFR4, FHL2, FIG4, FKBP14, FKBP1A, FKBP7, FLT1, FOCAD, FOLR2, FOS, FOSB, FOXO1, FOXO4, FPR1, FRMD5, FRRS1,
FSCN1, FSTL3, FSTL5, FTH1, FTL, FUCA1, FYN, G0S2, GABARAPL1, GABRB1, GABRB2, GAD1, GADD45A, GADD45B, GALNT1, GALNT10, GALNT12, GALNT18, GALNT9, GAN, GAREM1, GARIN1B, GBP2, GCA, GCC1,
GCDH, GCH1, GCHFR, GDE1, GDF15, GET1, GET1-SH3BGR, GFM2, GFPT2, GINM1, GIPC1, GKAP1, GLB1L, GLCE, GLRB, GLRX5, GLS2, GMNN, GMPR, GNG4, GNS, GOLGA7B, GOLM2, GOLT1A, GOPC,
GPAT4, GPATCH11, GPC2, GPC4, GPCPD1, GPHRA, GPNMB, GPR137B, GPR137C, GPR155, GPR85, GPR88, GPRC5A, GPRIN3, GPS1, GPX3, GRAMD1C, GRAMD2B, GRB2, GRIK5, GRK3, GSN, GSTA1, GSTA3, GSTA4,
GSTM2, GSTM3, GSTM4, GSTT2B, GSX2, GUCY2C, GUSB, H1-0, H1-10, H1-2, H2BC21, H3-3B, HABP4, HACE1, HAGH, HAP1, HAPLN3, HAPSTR1, HBA1, HBEGF, HDAC3, HEATR5A, HEBP1, HECA, HERC4,
HES6, HES7, HEXB, HIBCH, HID1, HINT3, HKDC1, HLA-A, HLA-B, HLA-DMB, HLA-DPA1, HLA-DRA, HLA-DRB1, HLA-DRB3, HLA-DRB4, HLA-DRB5, HLA-E, HLA-F, HLTF, HLX, HM13, HMOX1, HOXA1, HPCAL1, HPCAL4,
HPSE, HS1BP3, HS2ST1, HS3ST3B1, HSD11B1L, HSD17B12, HSD17B8, HSP90AA1, HSPA12A, HSPA13, HSPA1A, HSPA1B, HSPA4L, HSPA5, HTR1D, HTR6, HTRA1, HYCC1, HYOU1, ID2, IDS, IER2, IER3, IER5, IFI30,
IFI6, IFNGR1, IFT22, IFT43, IFT52, IFT56, IFT70A, IFT80, IGFBP2, IGFBP3, IGFBP7, IGFL1, IGSF23, IGSF8, IGSF9, IHH, IL17RD, IL18, IL1RAP, IL21R, IL24, IL3RA, IL6ST, IMPA1, INAFM1,
INPP5A, INPP5K, INSIG2, INSR, IPO13, IRAK2, IRS2, ITGA1, ITGA5, ITGAV, ITGB3, ITM2B, ITM2C, ITPR1, ITPRIP, JAG1, JAM3, JAZF1, JMJD4, JMJD6, JMY, JPT1, JUN, JUP, KATNB1,
KBTBD8, KCNH2, KCNH6, KCNJ10, KCNJ2, KCNK3, KCNN3, KCNS3, KCTD17, KDM1B, KDM7A, KDR, KDSR, KHDC1L, KHDRBS3, KHK, KIAA0319, KICS2, KIF20B, KIF5C, KIFAP3, KIRREL2, KLF4, KLF5, KLHL15,
KLHL2, KLHL28, KLHL4, KLK6, KRT81, KRT86, KYAT1, LACTB, LAMP2, LANCL3, LAPTM4B, LARP6, LAYN, LCA5L, LCMT1, LDAF1, LDHD, LDLRAD3, LETM2, LGALS3, LGI3, LGMN, LGR6, LIFR, LIMS1,
LIN37, LIN7C, LIPH, LLGL2, LMBR1, LMBR1L, LMBRD1, LMBRD2, LMCD1, LMOD1, LMTK3, LNX2, LOC102724023, LPCAT2, LRCH2, LRP12, LRP2, LRP6, LRPAP1, LRRC1, LRRC15, LRRC28, LRRC55, LRRC75A, LRRC8B,
LRRC8C, LRRC8E, LRRFIP2, LRRK2, LTA4H, LYSMD3, LZTS1, MACIR, MACO1, MAD2L2, MAFK, MAN1A1, MAN1A2, MAN1B1, MAN2A1, MANBA, MAOA, MAP1LC3A, MAP2K1, MAP2K3, MAP7, MAP9, MAPK8, MAPK8IP1, MAPK9,
MAPRE2, MAPRE3, MAPT, MARCHF2, MARCHF4, MARS2, MATCAP2, MAX, MBOAT2, MCAM, MCCC1, MCOLN1, MCTP1, MCUB, MDH2, MED20, MEGF11, MERTK, METAP2, MFGE8, MFSD11, MFSD12, MFSD2A, MFSD6, MGAT4A,
MGST3, MICA, MICAL2, MICB, MICOS10-NBL1, MICU1, MIF4GD, MIGA1, MIPEP, MITF, MKNK1, MLF1, MLLT3, MMP1, MMP16, MMP28, MOAP1, MOB2, MOB3B, MOCS1, MOCS2, MOK, MORC4, MOSPD1, MOXD1,
MPP7, MPST, MPV17, MPV17L2, MRO, MRPL10, MSANTD4, MSRB3, MSX2, MT1X, MT2A, MT3, MTF2, MTM1, MTMR14, MTMR9, MTRES1, MUL1, MXD1, MYBL1, MYCBP2, MYCL, MYEF2, MYL1, MYL12A,
MYL12B, MYO1D, MYO1F, MYO5B, MYZAP, NABP1, NANS, NAP1L2, NAP1L3, NAPG, NAPSA, NAT16, NATD1, NBEAL1, NBPF3, NCAM1, NCAN, NCEH1, NCOA7, NDFIP2, NDUFA2, NEBL, NEDD4L, NEDD9, NFASC,
NFE2L3, NGFR, NHERF1, NIBAN1, NIM1K, NIPA1, NIPAL1, NIPAL3, NIT1, NLK, NLRP5, NME7, NMNAT2, NOA1, NOMO1, NOMO3, NOSIP, NOTCH2NLB, NPC1, NPC2, NPTN, NPY1R, NQO1, NQO2, NR4A1,
NR4A2, NR4A3, NRCAM, NRGN, NRXN2, NSF, NSFL1C, NT5E, NTN1, NTRK1, NUCB2, NUDT7, NUP98, NXN, OAF, OASL, OAT, OCLN, OCSTAMP, OGDHL, OGFRL1, OLFM2, OPTN, ORMDL2, OSBPL3,
OSBPL6, OSBPL8, OSGIN1, OSGIN2, OSTF1, OSTM1, OTOP1, OTUD1, OTUD6B, OTUD7A, OTULINL, OXNAD1, P2RX7, P3H2, P4HA2, P4HB, PACC1, PAG1, PAIP2B, PAMR1, PANK3, PAPSS1, PARD6B, PARM1, PBXIP1,
PCCA, PCDH1, PCDH9, PCLO, PCMT1, PCMTD2, PCNX2, PCP4L1, PCSK5, PCYOX1, PCYOX1L, PDE6D, PDE9A, PDGFC, PDGFRL, PDHA1, PDIA4, PDIA5, PDLIM5, PDRG1, PDZD2, PDZD7, PELO, PEPD, PEX16,
PFDN2, PGM2L1, PGPEP1L, PGRMC2, PHF1, PHLDB2, PHOSPHO1, PI4K2A, PID1, PIERCE1, PIGH, PIGK, PIGM, PIGN, PIK3AP1, PIK3R3, PIM2, PINK1, PIP4P1, PIP5K1B, PISD, PITHD1, PKIA, PKIG, PKNOX2,
PKP2, PLA2G12A, PLA2G15, PLA2G3, PLA2G4A, PLAAT1, PLAAT3, PLAG1, PLAT, PLAUR, PLCXD2, PLEKHA1, PLEKHA7, PLEKHB2, PLEKHH2, PLK3, PLOD2, PLP1, PLPP6, PLPPR2, PLS1, PLSCR4, PMAIP1, PMEL, PMM1,
PNPLA8, PODXL, POGLUT2, POLR2L, PORCN, POTEF, PPARGC1A, PPFIBP2, PPM1B, PPM1D, PPM1E, PPM1H, PPM1J, PPM1L, PPME1, PPP1R15A, PPP1R15B, PPP1R16B, PPP1R1A, PPP1R2, PPP1R21, PPP2R2B, PPP2R2C, PPP2R5B, PPP3CA,
PPP4R4, PPTC7, PRAF2, PRCP, PRDX1, PREB, PRKAA2, PRKAB2, PRKAG2, PRKCH, PROC, PRPH2, PRR5, PRRG1, PRRG4, PSD2, PSG4, PSMF1, PTGER2, PTGER4, PTGES, PTHLH, PTPN1, PTPN20, PTPRD,
PTPRN, PTRH1, PTTG1IP, PTX3, PVR, PWWP3B, PXMP2, PYGB, PYGL, QSOX1, R3HCC1, RAB11FIP1, RAB13, RAB29, RAB39A, RAB3A, RAB3B, RAB3IP, RAB5C, RAB7A, RABGAP1L, RABIF, RAD21L1, RAET1G, RAG2,
RAI2, RALGPS2, RASD2, RASGRP2, RASSF8, RB1CC1, RBKS, RCL1, RECK, REEP1, REEP2, REEP6, RELCH, RELL2, REPS2, RET, RETSAT, RFPL4A, RFX3, RGMB, RGS10, RGS17, RGS9BP, RHBDD2, RHCE,
RHEBL1, RHOB, RHOC, RHPN2, RIC1, RIDA, RIMS3, RIPK2, RMC1, RMDN3, RNASE4, RNASEH2A, RND1, RND3, RNF11, RNF114, RNF121, RNF122, RNF144B, RNFT2, ROPN1L, RPGR, RPL17-C18orf32, RPN2, RPRD1A,
RPS27L, RPS28, RPS6KC1, RRAGD, RRAS, RRAS2, RSPH4A, RSU1, RTBDN, RTN2, RTN3, RUNDC3A, RUNX1, RUSF1, RUVBL2, RXFP4, SAMD14, SAMD5, SAMD9, SAMHD1, SAMTOR, SARAF, SAV1, SAXO5, SCAMP2,
SCAMP5, SCD5, SCEL, SCG2, SCGB1D1, SCML1, SCN3B, SCN4B, SCPEP1, SCYL3, SDC4, SDCBP, SDE2, SDF2, SDHA, SDSL, SEC11C, SEC14L2, SEC22B, SEC61A2, SEC62, SEL1L3, SELENOP, SEMA3F, SEMA4F,
SEMA7A, SEPTIN4, SERAC1, SERINC1, SERINC2, SERINC3, SERPINB7, SERPINE1, SERPINE2, SERPINI1, SERTAD2, SESN3, SETD3, SEZ6L, SF3B5, SFR1, SFRP1, SFT2D1, SFTPA2, SGMS2, SGPP1, SH2D3C, SH3BGRL, SH3BGRL2, SHD,
SHISA2, SHISA7, SHQ1, SIL1, SIRT2, SKAP2, SKIL, SLAIN1, SLC11A2, SLC12A2, SLC12A4, SLC16A12, SLC17A5, SLC17A7, SLC1A1, SLC1A4, SLC1A5, SLC20A1, SLC20A2, SLC22A17, SLC22A4, SLC25A11, SLC25A21, SLC25A30, SLC25A39,
SLC25A4, SLC26A2, SLC27A1, SLC2A13, SLC2A3, SLC2A4, SLC30A1, SLC30A3, SLC31A2, SLC35A1, SLC35A2, SLC35A3, SLC35D4, SLC35E4, SLC35F5, SLC36A1, SLC37A3, SLC37A4, SLC38A1, SLC38A2, SLC38A3, SLC38A9, SLC39A14, SLC39A3, SLC39A6,
SLC3A2, SLC41A2, SLC41A3, SLC44A1, SLC44A3, SLC45A1, SLC46A3, SLC48A1, SLC4A8, SLC60A2, SLC7A2, SLC7A5, SLC8A1, SLC8B1, SLC9A9, SLCO4A1, SLITRK4, SLTM, SMAP2, SMARCD3, SMIM10L2B, SMIM29, SMIM34, SMOC1, SMOX,
SNAP25, SNAPC1, SNCB, SND1, SNTA1, SNX1, SNX10, SNX16, SNX18, SNX24, SNX29, SNX32, SOAT1, SOCS4, SOD2, SORBS1, SORL1, SORT1, SPAG9, SPANXN3, SPARC, SPATA17, SPEF1, SPIRE1, SPRY2,
SPRY4, SPRYD7, SPTLC2, SPTLC3, SQOR, SQSTM1, SRD5A1, SRD5A3, SRGN, SRPX, SRPX2, SRXN1, SSR3, SSTR2, SSX4B, ST3GAL5, ST6GALNAC4, STAC, STARD3, STARD5, STAT1, STC1, STIMATE, STK17A, STK17B,
STOM, STOML1, STUM, STX11, STX1A, STX3, STX6, STX7, STYK1, SUCO, SUN1, SURF1, SUSD4, SVIP, SYAP1, SYN1, SYNGR2, SYP, SYPL2, SYT12, SYT14, SYT2, SYT3, SYT5, SYT7,
SYTL3, TAB3, TACR1, TAPT1, TASP1, TBC1D20, TBCEL, TCEAL5, TCTA, TDRD10, TENT5C, TERF2IP, TEX2, TFAP2C, TFB1M, TFIP11, TGFBR1, TGFBR2, TGFBR3, TGM2, TGM4, THEMIS2, THSD1, TIMP3, TINAGL1,
TINCR, TJP3, TLCD4, TM2D2, TM7SF2, TM7SF3, TMC6, TMC7, TMCC2, TMED9, TMEM102, TMEM123, TMEM141, TMEM150C, TMEM160, TMEM161B, TMEM169, TMEM170B, TMEM175, TMEM177, TMEM178B, TMEM184C, TMEM185A, TMEM198, TMEM205,
TMEM209, TMEM25, TMEM255A, TMEM255B, TMEM267, TMEM33, TMEM38A, TMEM41A, TMEM41B, TMEM45A, TMEM47, TMEM50A, TMEM59L, TMEM67, TMEM74, TMEM86A, TMEM98, TMOD1, TMOD2, TMT1B, TMTC1, TMTC3, TMX1, TNFAIP6, TNFRSF10B,
TNFRSF21, TNFRSF9, TNFSF18, TNFSF9, TNIP3, TOM1, TOR1AIP2, TOR1B, TPBG, TPD52, TPMT, TPPP, TPPP3, TPRG1L, TPST2, TRAF6, TRAFD1, TRAK2, TRAM1, TRAP1, TRAPPC6A, TRAPPC6B, TREM1, TRIB1, TRIM10,
TRIM36, TRNP1, TRPM4, TSEN54, TSLP, TSPAN13, TSPAN2, TSPAN33, TSPAN5, TSPAN7, TSPAN9, TSTD1, TTC13, TTC17, TTC19, TTC33, TTC8, TTI2, TTLL7, TTR, TUBA4A, TUBB2A, TUBB4A, TUBB4B, TUFM,
TUFT1, TWSG1, TXNDC16, TYW1B, UBA52, UBASH3B, UBB, UBC, UBE2D1, UBE2S, UBE3D, UBE4A, UBL3, UBL5, UBXN1, UCP2, UGCG, UGGT2, ULBP2, ULK4, UNC13A, UNC13B, UPP1, USP15, USP2,
USP38, USP53, UXS1, VANGL1, VAT1, VCL, VDAC2, VEZT, VGF, VGLL3, VKORC1, VMP1, VNN2, VPS41, VPS8, VSIG2, VSIR, VTA1, VWA5B2, WASF3, WASHC4, WDR17, WDR19, WDR25, WDR44,
WDR47, WDR54, WDR7, WFS1, WIPI2, WLS, WNT6, WSCD1, WWC1, XKR9, XPR1, YBX2, YIF1B, YIPF1, YIPF3, ZBTB21, ZBTB41, ZBTB7C, ZC2HC1A, ZDHHC2, ZDHHC21, ZDHHC22, ZDHHC3, ZDHHC6, ZDHHC9,
ZFP36, ZFP92, ZKSCAN5, ZMAT3, ZMYM6, ZMYND10, ZNF143, ZNF229, ZNF23, ZNF235, ZNF260, ZNF277, ZNF280A, ZNF281, ZNF354A, ZNF367, ZNF540, ZNF548, ZNF77, ZNF778, ZSCAN32

Down-regulated or lower (1140):
AAAS, AACS, AATF, ABHD11, ACACA, ACLY, ACOT1, ACOT11, ADAMTS1, ADAMTS5, ADAMTS9, ADAR, ADD1, ADGRG2, ADGRL2, ADNP, ADRA1D, ADRA2C, AEBP2, AFF4, AFG1L, AFG3L2, AHRR, AK5, AKR1B10,
AKT1S1, ALDH16A1, ALDH3A1, ALDH5A1, ALX4, AMOT, ANGPT1, ANGPTL2, ANK3, ANKFY1, ANKIB1, ANKRD28, ANP32B, ANXA11, ANXA8L1, AP5B1, AP5S1, APAF1, APOBEC3C, APOBEC3F, AREG, ARFGAP2, ARFGEF1, ARHGAP1, ARHGAP21,
ARHGAP28, ARHGAP31, ARHGEF19, ARHGEF25, ARID5B, ARMC5, ASPSCR1, ASXL1, ASXL2, ATAD2, ATF7, ATF7IP, ATIC, ATN1, ATXN2L, ATXN7L2, AURKAIP1, AUTS2, B3GALT4, B3GALT6, BAD, BAMBI, BBX, BCAT1, BCCIP,
BCL3, BCLAF1, BDH1, BEND3, BICRAL, BIN1, BLOC1S3, BRCC3, BRD7, BRD8, BRD9, BRIP1, BRWD3, BTBD2, BUB1B, BUD13, C17orf75, C19orf12, C1orf21, C1orf216, C1RL, C22orf39, C2orf68, C3orf18, C8orf33,
C8orf58, C8orf82, CA12, CACFD1, CAMKK1, CAMKK2, CAMSAP2, CAPN1, CAPN2, CAPRIN1, CARMIL1, CASC3, CASP2, CASP6, CAVIN3, CBLN2, CCAR2, CCDC102A, CCDC106, CCDC74A, CCDC86, CCDC88B, CCDC97, CD101, CDC42EP4,
CDCA7, CDH6, CDIP1, CDK12, CDK13, CDK14, CDK2AP1, CDK5RAP2, CDK6, CENPI, CENPN, CENPO, CENPP, CENPU, CEP192, CHAMP1, CHST10, CHTOP, CILK1, CISH, CLASP1, CLINT1, CLMP, CLPP, CLPX,
CMTM3, CNDP2, CNOT1, CNOT2, CNOT6, COA7, COASY, COG4, COG7, COL3A1, COL9A3, COPG1, COPG2, COQ9, CORO2B, CPEB1, CPSF6, CPSF7, CRACR2B, CRISPLD1, CRPPA, CRTC3, CSDE1, CSK, CSNK1D,
CTBP1, CTCF, CTDNEP1, CTDSP1, CTDSP2, CTPS1, CTPS2, CUL1, CUL7, CXCL12, CXCR3, CYB561, CYB5R5, CYGB, CYP26B1, CYTH2, CZIB, DAAM2, DAND5, DAXX, DCAF1, DCAF5, DCPS, DCTPP1, DDI2,
DDR2, DDX17, DDX23, DDX39A, DDX39B, DDX46, DDX5, DDX60, DEAF1, DEK, DENND11, DENND2B, DGCR8, DHFR, DHRS11, DHTKD1, DHX33, DHX35, DHX38, DHX8, DIAPH2, DIS3L, DISC1, DKC1, DMAP1,
DNAH5, DNAJB12, DNAJC11, DNAJC17, DNAJC22, DNAJC5, DNAJC7, DNPEP, DOCK1, DOK4, DPH1, DPP3, DPYSL2, DRG2, DROSHA, DSN1, DTD1, DTX3L, DUS2, DUSP28, DXO, DYRK1B, E2F3, EARS2, ECPAS,
EDNRA, EEF1AKMT1, EEF2K, EFCAB14, EFCC1, EFS, EGLN2, EHBP1, EI24, EIF2AK4, EIF2B5, EIF3A, EIF4ENIF1, EIF4G1, EIF4G2, ELAC2, ELF2, ELOVL6, EME1, EMILIN1, EML3, EMP2, ENTR1, EOGT, EPC2,
EPHA4, EPOP, ERCC6L2, ETF1, EVC2, EVL, EVPLL, EWSR1, EXO1, EXOSC10, EXOSC9, EYA1, EYA4, EZH2, FAABTP, FAAP20, FAAP24, FADS2, FAM111B, FAM114A1, FAM117B, FAM120A, FAM13A, FAM13B, FAM168A,
FAM20B, FAM217B, FAN1, FANCD2, FANCI, FAXDC2, FBXO11, FBXO17, FBXW4, FEN1, FHIP2B, FIP1L1, FIZ1, FKBP4, FLII, FLRT2, FLVCR1, FMN1, FN3K, FOSL2, FOXA1, FOXF2, FOXL2, FOXL2NB, FOXM1,
FOXO3, FRMD4B, FUBP1, FUZ, FXN, FZD7, GALR1, GATA6, GATD3, GBE1, GCN1, GGNBP2, GINS3, GLDN, GLYCTK, GMDS, GNAQ, GNAS, GNB1, GNB4, GOLGA1, GPATCH4, GPNMB, GPR137, GPRASP2,
GPRC5C, GPSM1, GRWD1, GSDMD, GTF2H3, GTF2I, GTPBP6, GUCD1, GYG2, GYS1, HAGHL, HASPIN, HAUS2, HAUS7, HDAC8, HEATR3, HECTD1, HERC3, HERC6, HERPUD2, HFE, HGH1, HIPK2, HMG20A, HMGB2,
HMGCS1, HNRNPA0, HNRNPA2B1, HNRNPA3, HNRNPAB, HNRNPD, HNRNPDL, HNRNPF, HNRNPH1, HNRNPM, HNRNPR, HNRNPU, HNRNPUL2, HOMER3, HOXB3, HOXB5, HOXC10, HOXC6, HOXD13, HS6ST3, HSD17B4, HSD3B7, HYPK, ICA1L, IDH3G,
IFI16, IFI44L, IFT172, IGFBP4, IGFBP5, IGFBP6, IKZF4, IL2RB, ILF3, IMMT, INCA1, ING5, INKA2, INTS3, INTS6, IPO4, IPO9, IQCB1, IQGAP2, IRAK1, IREB2, IRF9, IRX1, ITFG2, ITGA8,
ITGB8, ITGBL1, ITPKB, ITPRIPL2, IVD, IVNS1ABP, JCAD, JPT2, KALRN, KANK1, KANSL3, KAT2A, KAT5, KAT6B, KAT7, KAT8, KCND1, KCNN4, KCTD1, KCTD14, KDM1A, KDM2B, KDM3B, KDM4A, KDM5D,
KDM8, KEAP1, KHDRBS1, KIAA0232, KIF22, KIF26B, KIF2A, KIF4A, KLC4, KLF11, KLF12, KLF9, KLHL11, KMT5B, KPNB1, KRIT1, KRR1, L3MBTL2, LANCL2, LAS1L, LATS1, LBX2, LDLRAD4, LEF1, LENG9,
LEO1, LHX8, LLGL1, LOXL1, LRRC41, LRRC58, LRRFIP1, LSM14A, LTBR, LUC7L2, LZIC, MAGED1, MAGED2, MAGED4, MAGI1, MAP3K6, MAPKAP1, MAPKAPK5, MARF1, MARVELD1, MASTL, MAT2A, MAZ, MBD5, MCM10,
MCM3, MCM3AP, MCM6, MCM9, MCRIP1, MCRS1, MCU, MECOM, MED12, MED13, MED16, MED24, MED29, MEIS2, METAP1D, MEX3A, MEX3B, MGA, MIA3, MID1IP1, MID2, MLC1, MLKL, MLLT10, MLLT11,
MLST8, MMAB, MND1, MOB3A, MORN4, MOV10L1, MPHOSPH9, MPPED2, MRGBP, MSH3, MSI2, MSL1, MTA2, MTA3, MTBP, MTIF2, MTMR1, MTMR4, MTRFR, MUC1, MUSK, MUTYH, MVK, MVP, MX2,
MXD4, MYBL2, MYO1E, N4BP2, NAA15, NAA60, NAIF1, NASP, NAT10, NCAPG, NCOA1, NCOA2, NCOA5, NCS1, NDRG1, NEK6, NELFB, NELFCD, NFE2L2, NFIX, NFYC, NLGN4Y, NLRX1, NME4, NME6,
NMT1, NOL8, NONO, NPPC, NPRL2, NPRL3, NR1H3, NR2C2, NRDE2, NRSN2, NSD1, NSMAF, NSUN4, NT5C, NT5M, NTM, NUBP2, NUDC, NUDT3, NUP153, NUP155, NUP214, NUP50, NUPR1, NYAP2,
OBSL1, ORAI2, ORAI3, OSBPL1A, OSR1, OTUB1, OTUD4, OXSR1, P2RX6, PABPN1, PACSIN3, PAF1, PAFAH1B1, PAICS, PALM, PAN3, PANK4, PANX2, PAQR7, PARP10, PARP11, PARP16, PARP2, PARP4, PARP9,
PARVA, PATZ1, PAX3, PBRM1, PBX1, PCBP1, PCBP2, PCDH18, PCDHB14, PCDHB9, PCDHGA6, PCDHGB2, PCGF2, PCGF3, PCYT2, PDAP1, PDCD7, PDCL, PDE4A, PDE5A, PDS5A, PDS5B, PDSS1, PDXDC1, PEMT,
PER2, PER3, PEX26, PEX5, PGAM5, PGAP3, PGLS, PHACTR2, PHAF1, PHAX, PHF11, PHF13, PHF14, PHF2, PHF20, PHF23, PHF8, PHKA1, PIAS3, PIGBOS1, PIP4K2B, PITX2, PKN2, PKN3, PKP3,
PLCG1, PLEKHA2, PLEKHA4, PLEKHA5, PLEKHG4, PLK4, PMEPA1, PMF1-BGLAP, PML, PNPLA7, POFUT1, POGK, POGLUT1, POGZ, POLA1, POLD3, POLDIP3, POLR2D, POLR3H, POMGNT1, POMZP3, POU6F1, PPDPF, PPIP5K2, PPM1M,
PPP1R11, PPP1R3D, PPP1R3E, PPP2R1A, PPP4R3A, PPP5C, PPWD1, PRCC, PRDM10, PRDM11, PREX2, PRICKLE1, PRICKLE2, PRMT2, PRMT7, PROSER1, PRP4K, PRPF31, PRPF40A, PRPF6, PRR19, PRR3, PRRT1, PRXL2B, PSD3,
PSMB2, PTBP1, PTBP3, PTGFRN, PTOV1, PTP4A3, PTPN18, PTPRG, PUM1, PURB, PUS7L, PWWP3A, PYM1, QRICH1, QSER1, QTGAL, RAB1B, RAB33B, RAB43, RAB44, RAB5B, RABEP2, RABEPK, RABGGTA, RAD52,
RANBP1, RARG, RARRES1, RASL11A, RAVER1, RBAK-RBAKDN, RBBP4, RBFOX2, RBM17, RBM23, RBM33, RBM39, RBM5, RBM8A, RBMS3, RBPMS2, RCC1, RCC1L, RCCD1, RCOR2, RECQL5, REST, REV1, RFC4, RFX1,
RFX7, RGS14, RHOBTB1, RILPL2, RIN3, RIOX2, RIPK1, RMI2, RNASEH1, RNF150, RNF152, RNF169, RNF208, RNF220, RNPEPL1, ROM1, RPL7L1, RPRD1B, RPRD2, RPS6KA3, RRM1, RSBN1L, RSF1, RSRC2, RTKN,
RTL8A, RTL8B, RUFY1, RUNX2, RXRB, SAFB, SALL1, SAMD1, SAMD9L, SAP30BP, SARM1, SARS2, SCAF11, SCAF8, SCD, SCRN1, SEMA4C, SEMA6D, SENP3, SENP6, SEPHS1, SEPTIN5, SEPTIN9, SERTAD4, SET,
SETD7, SETDB1, SETDB2, SF3A1, SF3B2, SFMBT1, SFPQ, SFXN1, SH2D4A, SH3YL1, SHISAL1, SHOX2, SHPRH, SIGIRR, SIN3A, SIRT5, SIX1, SLC12A7, SLC16A7, SLC16A9, SLC25A1, SLC25A15, SLC25A37, SLC2A4RG, SLC35E2B,
SLC38A1, SLC47A2, SLF2, SMARCA1, SMARCB1, SMARCC1, SMARCE1, SMC1A, SMC3, SMCHD1, SMG5, SMG9, SMOX, SMYD5, SNCAIP, SNRNP70, SNRPA1, SNTB2, SNX15, SNX21, SOAT2, SON, SORBS3, SORD, SOS1,
SOST, SOSTDC1, SOX11, SOX12, SOX5, SOX9, SP3, SPACA9, SPAG5, SPATC1L, SPATS2, SPATS2L, SPC24, SPG11, SPIN2B, SPIN3, SPON2, SPOUT1, SPRY1, SRC, SRMS, SRP68, SRPRA, SRSF10, SRSF2,
SRSF4, SRSF5, SRSF7, SS18, SSBP3, SSH2, SSNA1, SSRP1, ST3GAL1, ST6GALNAC2, ST8SIA1, STAG2, STAP2, STAT5B, STEEP1, STK39, STRA6, STRADA, STXBP5, STYXL2, SUDS3, SUPT16H, SUSD5, SYDE1, SYNCRIP,
SYNDIG1, SZRD1, TAB2, TACO1, TADA3, TAF1, TAF5L, TAF6L, TAF8, TAOK1, TARDBP, TATDN2, TBC1D14, TBKBP1, TBX1, TBX15, TBX3, TBXAS1, TCAF1, TCEAL4, TCERG1, TCF12, TCF19, TCF25, TCF7L2,
TDRD3, TEAD2, TEF, TET1, TFCP2, TFDP1, TGFB1, TGFB1I1, TGFBRAP1, TGIF2, THAP4, THBS4, THRAP3, THRB, THUMPD1, TIMCC, TIMELESS, TIMM44, TK2, TLE1, TLE5, TLK1, TLK2, TMCO4, TMED7-TICAM2,
TMEM132B, TMEM185B, TMEM44, TMPO, TMTC4, TNFRSF1A, TNFSF12, TNIP2, TOMM40L, TOP1MT, TOP2A, TOP2B, TOPBP1, TOR4A, TP53, TP53BP1, TP53I11, TPM4, TPX2, TRAF3IP2, TRANK1, TRIM21, TRIM28, TRIM5, TRIP12,
TRMT2B, TRO, TROAP, TSKU, TSLIG3B, TSPAN32, TSR1, TSR2, TSTD2, TTC7B, TUB, TUBA1B, TUBB, TUBGCP3, TUBGCP4, TUG1, TXLNA, TXNRD2, TYW3, U2AF2, U2SURP, UBA7, UBAP2L, UBE2E3, UBE2L3,
UBE2R2, UBE2Z, UBE3B, UBP1, UBQLN2, UBR5, UBTF, UBXN4, UNC5C, UNK, URM1, USF1, USF3, USP11, USP22, USP25, USP46, USP47, USP5, USP7, UTP20, UTY, VAMP2, VARS2, VEGFB,
VEZF1, VGLL4, VOPP1, VPS35L, VPS36, VPS51, VPS52, VSIG10, WAC, WASF2, WBP11, WDFY1, WDFY2, WDHD1, WDR13, WDR18, WDR33, WDR4, WDR45, WDR5, WDR55, WDR6, WDR76, WNT3, WSB2,
XIAP, XPO4, XPO7, YAP1, YJU2, YY1, ZBED1, ZBED3, ZBED6, ZBTB12, ZBTB2, ZBTB37, ZBTB38, ZC3H11A, ZC3H7A, ZC3HAV1, ZFP64, ZFPL1, ZFR, ZFX, ZFYVE19, ZHX1, ZIC1, ZIC4, ZMYM2,
ZMYM3, ZMYND11, ZMYND8, ZNF185, ZNF254, ZNF282, ZNF292, ZNF3, ZNF33A, ZNF33B, ZNF358, ZNF362, ZNF398, ZNF43, ZNF444, ZNF480, ZNF496, ZNF503, ZNF514, ZNF519, ZNF521, ZNF605, ZNF621, ZNF644, ZNF649,
ZNF672, ZNF689, ZNF721, ZNF738, ZNF74, ZNF746, ZNF76, ZNF764, ZNF777, ZNF829, ZNF836, ZNF853, ZNF880, ZNF888, ZSCAN29
